# JAK2 knockdown 96h MCF7

Organism: Homo sapiens
Source: Enrichr library L1000 Kinase and GPCR Perturbations
Set type: genes differentially expressed after knockdown, knockout, mutation or overexpression of the named gene
Resource: https://clue.io/

Up-regulated or higher (300):
KRT34, SLC35C1, RPL28, TNFRSF10D, DCLK2, DFFB, INTS15, DHRS12, EFNA2, BIN3-IT1, RPL29, AP2A2, KIR3DX1, SARDH, SIGLEC1, RCVRN, PAOX, ZHX3, CDS2, IFNA10, POU6F1, GNAT1, KIAA1654, HGC6.3, RBM26,
PAX8, CLN5, SLCO1A2, CD6, RPAIN, FGF23, PIN1P1, ASIC4, THAP3, S1PR5, IFNA2, EMID1, CHRNB3, GALT, RPS3A, RPA4, PIWIL2, STIM1, PRSS53, IL36RN, PTPN9, GPR50, HCRT, PCDHA6, IFNA4,
TRIM5, IFNA16, RPL11, GRIN2D, ALDOA, KIR3DL3, ADAMTS6, VSX1, PPFIBP2, FGF22, NCOA2, LFNG, LRIT1, DELEC1, SPAG7, RPN1, RPL7, RPS28, RPL24, RAD54L2, PCDHB6, NEUROD4, KRTAP1-3, IL5RA, KCNJ14,
PGLYRP4, PTCH1, GUCY1B2, ARHGEF28, CYP2D6, CORO7, FOXN3-AS2, GPR31, ZNF574, PTENP1, KIFC3, SIK3, ASB1, GOLGA6A, GPR25, SH2D2A, C10orf88, SOX14, IMP3, ERICH1, UBOX5, LOC100506571, SERGEF, APC2, TRMT9B,
NTSR2, ANKRD27, LINC00474, KIAA1661, CROCCP3, MLLT10, CCZ1, SETD2, SMG6, MLL4, NCOR2, JAK3, PRRG1, DDX49, HSF2, FN3K, CANT1, GRIP1, ASCC1, ZNF444, TRIM62, TBC1D29P, C10orf95, TRIM8, DOCK9,
TMEM156, USP27X, USP19, TAS2R13, SEMA3F, FLRT1, MRTFA, RRN3P1, CD244, RPL17, PPARA, PDE6H, KDSR, CCDC57, ADGRG3, ZNF460, IL22, DPYSL4, SFMBT1, SEC14L4, ZNF343, NALF2, KRT33A, ITGB1, PCDHB11,
PVR, KIR3DL1, FASLG, RP2, EHMT2, RPL3, TBCB, TRMO, MMP27, OR1F2P, PSTPIP1, GPR173, CTAGE11P, MYEF2, AP5S1, KIR2DL1, PPY, PSMB1, ZFP64, PLEKHG3, RPS16, HRH3, BICDL1, OGFOD3, PMS2P4,
APPL1, BORCS6, RPS6, TBCD, CASP10, ZNF263, RPS2P45, ZNF385D, TNFRSF4, RHBDF2, RIN3, KLRD1, CTC1, DNAH2, FAM182B, DLGAP1, FOXB1, HIC1, CLCN6, EIF1B, OGFR, ZNF324B, C14ORF56, CAPN10, CABP2,
LAMB4, ZPR1P1, PCDHA3, ATP6V0A4, CACNA1G, CDK5R1, COX15, PPP1R13B, ZNF696, PODXL2, GDF5, SCN10A, ABL2, SP3P, KIFBP, ABCB9, HPS1, PPARD, HTR6, SEC14L3, ZNF549, GCC1, RAB3D, F11, CHRNB1,
PRMT2IP, EPB41L5, TSEN34, TPT1, BTN2A3P, KPLCE, PLAA, IFNA7, DGCR2, ALOXE3, VWA8, ZNF408, CASR, TRPV5, ELL, MKRN7P, ARPIN, ETV3, CDH20, PVT1, ZNF507, SMOX, OSBPL10, MED4, PKD2L2,
SLC25A6, DKFZP434A062, CTCF, TBXAS1, SFRP5, NRG2, DKFZP434C153, PCSK6, GRIA4, MED8, GZMM, EDA2R, SALL2, LINC00588, SDHAF1, TEDAR, H3C11, CLCF1, HS3ST3B1, RARB, PDE12, RPL13A, HS6ST1, ZNF362, APOL5,
CNTN5, RXFP3, NIN, SMG7-AS1, SOCS1, PCDHGC3, CCDC9, SPTBN5, SIRT4, STK25, KRT33B, CRX, MATN1, KSR1, RPL12, EEF2, NPC1L1, EDA, ELOA2, LRCH1, HNF1A, LOC100130741, SETDB1, CCDC85B, FBXW4P1

Down-regulated or lower (300):
CYCS, FBXO24, ELP6, INSL6, SULT1B1, EPM2A, NPHP1, PPP1R12A, PHF24, SCN4A, RIBC2, ACTN3, LINC01558, TOB1, CYP2U1, SYCP1, SLC5A12, CD4, IQSEC2, CD24, CACNA1I, KATNA1, NYX, NEURL1, SCNN1D,
ZNF813, MKS1, CYB561, OR1F1, KCNA4, CYLC1, FAM186A, MYLK3, SOX30, MYO7B, ZNF471, TTC39A, NOCT, PROP1, ACOXL, PSPN, AGBL3, HOXC11, YWHAE, TRIM10, MGAT4C, COPZ2, OR12D2, DDO, ZNF355P,
RAD51B, FOXH1, FNDC11, HTR1A, PRMT8, TUBAL3, B3GALT1, P2RY1, SCN2B, H3C1, PIWIL1, THAP9, XIST, PPIA, CCL25, SLC28A2, PRKACG, SLC52A1, IFT27, DMP1, PGK2, CFAP68, HEXA-AS1, ABI2, CCDC7,
CDC14A, SH2D3A, IZUMO4, TADA2A, MS4A2, LOC441601, CHST5, BRME1, TSBP1, LRAT, KIF2C, ZNF613, SF3B1, AKAP3, MEP1B, TREH, UBQLN3, RPGRIP1L, TSPAN2, GJA9, LOC100130331, CRYBA4, HOXA2, PADI4, GDAP2,
MORF4L2, SMAD6, MSH4, TEX261, HECW1, GPR12, PGRMC1, ACHE, PDE7B, SPO11, CCKAR, MSR1, HHLA1, GRPR, HRH4, RBP3, RAN, AKIRIN2-AS1, RPL36AL, ADGB, HNRNPM, PMFBP1, SLC34A1, FOXD3, UBE3A,
GABARAPL3, SGCD, ACE, RPS14, C22orf31, RECQL4, PRO2964, IQCB1, OAZ1, OR2J2, SMIM2, GUCA1B, PRDM9, DNAJC28, NDUFAF5, TAS2R16, WDR76, PTGES3, CEP97, CEP85, MAPKAPK5-AS1, LOC100505960, GPD2, CCDC15, ZNF157,
TOP3B, LMAN1L, CLTB, VAMP7, ACTL7B, FRS2, OR7E47P, DOHH, GNAT3, ATP2B3, CACNA1C, PAX3, CDH8, LOC57399, THOC5, NUP54, C22orf46P, CMKLR2, GLRA1, CAPZB, CRYBB2, GRK4, NEUROD6, BTC, LY6G6E,
GSTCD, FOXD2, OR7A10, MRE11, TRPM6, TRMT44, RNF14, PYGO1, CFAP46, MAGEB4, FBXO4, NAT8B, SLC25A21, KLHL1, TEX13A, DNAH9, DOCK5, UBA6, CDKL3, ZNF550, LINC00837, HCN4, SLC26A1, CCDC121, LMAN2,
MSL3, SLC12A3, MMP20, AZGP1P1, QSER1, AOC2, OTUD7B, SLC19A4P, ADAM3A, CDC25C, MCF2L2, PCDHB17P, DNAAF8, EFCAB11, TRIM3, OR2J3, FAM224A, PAX4, TMPRSS2, SLC7A8, DGCR5, NOX3, OMD, NPTXR, SLC6A16,
GUCY2D, LOC647070, ATAD5, MORC1, DVL3, KNL1, TOM1L2, RASGRF1, ALPI, HOMER2, CATR1, NHERF4, DCSTAMP, KCNJ5, ZCCHC4, APBA1, CUBN, TAS2R8, AVPR2, DRICH1, MEPE, ARHGAP44, PRKCG, SLC13A2, RFC1,
KRT19, EFCAB6, PRPS1L1, SRCAP, C16orf95, NUP188, HAP1, MAPK1, INSL5, KCNAB3, MCF2, H2AP, BPESC1, DIO3, ADCY10, BPNT1, UBE2A, RBM19, FBXO11, ZNF674, PRKAA2, PURG, POU6F2, TTTY2, OR2B2,
BRD7P3, ACSL6, NCAPH2, CDH12, ZBTB7B, KLF8, TUBB7P, ERN2, PPP1R3A, NSUN7, MGC4859, CAMK2A, ALX3, NEUROG3, SHCBP1L, CEP135, RBMXL2, RFPL1S, MSTN, GCM2, KPNA5, ACSBG2, USP49, HCFC2, DAPK2
